Gene set: Regulating Interleukin-2 Engineered Clamps GSE64713 1
Species: Homo sapiens
Database: Enrichr library RNAseq Automatic GEO Signatures Human
Study: GSE64713
Set type: genes differentially expressed between conditions of a GEO RNA-seq study

Up-regulated or higher (250):
SH2B3, SLC7A1, EPSTI1, TMEM97, RRP7A, PHTF2, WDR3, IMP4, RSAD2, UCK2, HYOU1, LAPTM4B, XBP1, NSUN2, HNRNPAB, MANF, TTC27, BRIX1, TARS1, IFIT1, NIFK, MSH6, PGAP1, CGAS, MCMBP,
MRPL3, IL15RA, PER2, MYBBP1A, CTSH, CMPK2, SLC9A7, RRS1, NOM1, NT5DC3, EXOSC4, UTP14A, GJB2, MTCL3, NOL6, PTGER2, NME1, PITPNB, CTD-3074O7.11, FARSB, DDX60, DESI1, PDSS1, SPRED2, RAB11FIP1,
PFDN2, NLN, NAA15, TRAP1, GNL3, MARS2, MAPKAPK3, IFI35, STIP1, MAT2A, TNFSF10, PUS7, OSBPL3, WDR43, SOCS1, WDR46, RRP15, PNO1, MEOX1, C1QBP, KARS1, PPRC1, HAPLN3, POLR1G, DKC1,
LAP3, LIF, POP1, WDR12, GNPNAT1, SCD, NDFIP2, HK2, CTU2, ZPR1, AKAP1, PTRH2, WDR36, TRPM2, MX1, TNF, GBP1, BCL2L14, HBEGF, POLE3, MIMS1, ADARB1, PUM3, SFXN1, TLCD3A,
LTA, CCT6A, PUS1, PSMG1, SLC1A5, IDI1, NOP16, NUDCD1, EMILIN2, SLC16A1, RP11-382A20.3, DDX10, AK4, RGS16, POLR1A, AHR, SLC25A22, BYSL, DHX33, CEACAM1, DDX21, STX3, CCND2, NOLC1, PA2G4,
CSF1, NOP14, ETS2, NOP58, RPF2, FUBP1, MYC, CDK6, SELENOI, C3orf18, CRIM1, DUSP6, WDR74, ANXA2, HEG1, WARS1, NOP56, SRPRB, PES1, CCL3, HRH2, AMD1, NETO2, FNDC3B, CISD3,
PIM1, RRP12, GEMIN5, LRP8, ECE2, MTHFD1L, FBXO6, SOCS2, NOP2, PRMT5, ATAD3B, CISH, KNOP1, MRTO4, TPM4, FOSL1, ARSB, EBNA1BP2, ENDOD1, ARPC5L, PROB1, IFI44, POLR3H, RABGGTB, UTP20,
RRP9, GTPBP4, B3GALNT1, CCL4, POLR1B, TIMM23, XPO5, TOE1, CTPS1, MAK16, URB2, PDF, USP18, DDX31, SRSF7, PNPT1, POLR3K, PPAT, NXT1, URB1, DPH2, NCR3, METTL1, ZBTB32, TMEM120B,
IDH3A, LAMP3, GRWD1, IRF4, ETV7, GRPEL1, HEMK1, ZNF593, PRKX, IFNG, SAMD9L, PMAIP1, UTP4, MFSD2A, PDIA5, PPAN, RPIA, DCTPP1, VEGFA, SLC39A8, SLC35F3, NANS, PINX1, DCUN1D3, IL2RA,
YRDC, GPATCH4, ZBED2, DNAJC6, RIOX2, FOXP3, HSPA5, SLC25A32, OSM, CYP1A1, CLUH, NIBAN2, BEND3, ABCE1, POC1B, SDF2L1, EIF2S1, PMM2, SLC35C1, TOMM40, PFKP, TSR1, SOCS3, CCR1, TWNK

Down-regulated or lower (250):
ABCD2, ABCG1, ABHD4, ABHD8, ABTB1, AC018755.16, AC243687.1, ACACB, ACP5, ADGRG1, ADGRL1, ADORA2A, AGAP7P, AKAP5, ALAD, APBB1, AQP3, ARAP3, ASB12, ATG2A, ATOSA, AVPI1, B3GALT4, BBC3, BBS1,
BCL6, BICDL1, BMF, BORCS6, BTN3A1, BTN3A2, BTN3A3, C11orf21, C11orf68, C14orf93, C16orf54, C16orf86, C1QTNF6, C20orf204, C2orf81, CABLES1, CACNA1I, CCDC28A, CD27, CD6, CD84, CDC14B, CDH1, CDKN2C, CH17-472G23.4,
CITED2, CLIC3, CLSTN3, COLGALT2, COQ8B, CREB3L3, CTB-133G6.1, CTD-2192J16.17, CTD-2207O23.3, CTDSP2, CX3CR1, DAPK2, DBP, DIP2A, DPEP2, DTHD1, DUSP16, DYRK1B, EEIG1, EPB41, EPHA4, EPHB6, ERCC6, ERMAP, ESPN,
EVA1B, EVI2B, FAM53B, FAM8A1, FBXO32, FCGBP, FCMR, FCRL6, FDXR, FGD3, FGFR1, FGR, FO538757.1, FRAT1, FRMPD3, GATA6, GFPT2, GGA2, GLCCI1, GPA33, GPR155, H1-10, H2AC25, H2AC6, H2BC5,
H4C15, HBP1, HDAC5, HIP1, HMOX1, ID3, IER5L, IGFLR1, IL24, IL6R, IL7R, ING4, IRAG2, IRS2, ITGA1, JAML, KIAA0319L, KIAA0513, KIF3C, KLC4, KLHL24, KLHL3, LBH, LDLRAP1, LGR6,
LIME1, LINGO3, LLNLF-173C4.2, LPAR5, LRRC37B, LY9, LYST, MAP2K6, MARF1, MAST3, MGAT5B, MTSS1, MTSS2, MTUS1, MVB12B, MXD4, NATD1, NHLRC4, NHSL2, NLRP1, NOG, NUAK2, OBSCN, OLFM2, ORAI3,
PARD6G, PBXIP1, PDE3B, PDE4DIP, PDK2, PHF21A, PIK3IP1, PINK1, PLCD1, PLCH2, PLXND1, PNRC1, POLD4, POLL, POU2F2, PRCP, PRKACB, PSRC1, PTK7, PTPRN2, RAB38, RASGEF1B, RGS2, RIN1, RP11-146B14.1,
RP11-566K11.2, S1PR5, SALL2, SELL, SEMA4B, SEMA6C, SERINC5, SESN1, SESN3, SFRP5, SFXN3, SGSH, SH3TC1, SHF, SIDT2, SIGIRR, SLAMF6, SLC25A23, SLC28A3, SLC2A4RG, SLC43A2, SLC5A3, SMPD1, SNAI3, SNPH,
SNX18, SNX33, SORL1, SOWAHD, SPOCK2, SQSTM1, SRGAP3, SUN2, SUOX, SYNE1, SYS1-DBNDD2, TBC1D17, TBC1D2, TBC1D8, TCP11L2, TECPR1, THBS1, TIPE1, TJP3, TMEM245, TMEM94, TMT1A, TOB1, TOM1, TOM1L2,
TP53INP1, TRIB1, TSC22D3, TUBB4A, UCP2, ULK1, UPK3BL1, WBP1, WDTC1, WHRN, WNT10A, YPEL1, YPEL2, YPEL3, ZC3H12D, ZER1, ZFP36L2, ZMYM3, ZNF358, ZNF541, ZNF575, ZNF683, ZNF75D, ZNF831, ZNF862
